CRCGN014_HEPG2_3H:G16
Homo sapiens, Harmonizome dataset Carcinogenome Chemical Perturbation Carcinogenicity Signatures

triamcinolone 20.09 um perturbation at 3 h in HEPG2 (Carcinogenome)

Set type: small molecule perturbation
Association: gene-small molecule perturbation associations by differential expression of gene following small molecule perturbation
Measurement: gene expression by L1000 assay

Increased expression (25):
- RRS1 (regulator of ribosome synthesis 1)
- GPATCH8 (G-patch domain containing 8)
- UBQLN2 (ubiquilin 2)
- INPP4B (inositol polyphosphate-4-phosphatase type II B)
- CLPX (caseinolytic mitochondrial matrix peptidase chaperone subunit X)
- ABCC5 (ATP binding cassette subfamily C member 5)
- KIFBP (kinesin family binding protein)
- NUDT9 (nudix hydrolase 9)
- CEP57 (centrosomal protein 57)
- MLLT11 (MLLT11 transcription factor 7 cofactor)
- GSTZ1 (glutathione S-transferase zeta 1)
- PPARG (peroxisome proliferator activated receptor gamma)
- HOXA10 (homeobox A10)
- NFKBIA (NFKB inhibitor alpha)
- CCP110 (centriolar coiled-coil protein 110)
- CHMP6 (charged multivesicular body protein 6)
- PLSCR3 (phospholipid scramblase 3)
- SAA2 (serum amyloid A2)
- HSPA1A (heat shock protein family A (Hsp70) member 1A)
- CEBPD (CCAAT enhancer binding protein delta)
- BORA (BORA aurora kinase A activator)
- UFM1 (ubiquitin fold modifier 1)
- KIF14 (kinesin family member 14)
- MAK16 (MAK16 homolog)
- LOC102724560 (cystathionine beta-synthase like)

Decreased expression (27):
IARS2 ZNF586 SLC7A5 NT5DC2 KDM3A PCNA RPS4Y1 MAP4K4 YME1L1 TLCD3A PKIG DNAJC15 ERC2 PRPF4 PLSCR2 OXA1L SHCBP1L PCK2 ZW10 KLK14 KIFC3 DIXDC1 EGF SH3BP1 AKAP3
SPATA6 CCIN
